Organism: Homo sapiens
Source: Harmonizome dataset NIBR DRUG-seq U2OS MoA Box Gene Expression Profiles
Set type: drug perturbation
Association: gene-drug perturbation associations by differential expression of gene following drug perturbation
Measurement: gene expression by RNA-seq

Increased expression (10):
- APRT (adenine phosphoribosyltransferase)
- COX6B1 (cytochrome c oxidase subunit 6B1)
- S100A2 (S100 calcium binding protein A2)
- RPS15 (ribosomal protein S15)
- S100A6 (S100 calcium binding protein A6)
- MT1E (metallothionein 1E)
- MAGEB3 (MAGE family member B3)
- NT5C (5', 3'-nucleotidase, cytosolic)
- RPL37A (ribosomal protein L37a)
- MDK (midkine)

Gene set: AC-85-MR73_0.1uM
Dose=0.1uM, Xylometazoline, alpha2C-Adrenoceptor Agonists;alpha2B-Adrenoceptor Agonists;alpha2A(2D)-Adrenoceptor Agonists targeting ADRA1B, ADRA2A, ADRA2B, ADRA2C (Novartis, 5709)
Link: https://pubchem.ncbi.nlm.nih.gov/compound/5709
